Organism: Homo sapiens
Source: Enrichr library LINCS L1000 Chem Pert
Set type: genes differentially expressed after treatment with a drug or compound
Resource: https://clue.io/

Up-regulated or higher (78):
- AASS (aminoadipate-semialdehyde synthase)
- ACAN (aggrecan)
- AKR1B1 (aldo-keto reductase family 1 member B)
- AMZ2 (archaelysin family metallopeptidase 2)
- ANGEL2 (angel homolog 2)
- ANK1 (ankyrin 1)
- ANXA11 (annexin A11)
- AP1S1 (adaptor related protein complex 1 subunit sigma 1)
- AP3S2 (adaptor related protein complex 3 subunit sigma 2)
- APOE (apolipoprotein E)
- ATP6V1E1 (ATPase H+ transporting V1 subunit E1)
- ATP9B (ATPase phospholipid transporting 9B)
- BCAN (brevican)
- CARMIL1 (capping protein regulator and myosin 1 linker 1)
- CASP1 (caspase 1)
- CAV1 (caveolin 1)
- CBFA2T2 (CBFA2/RUNX1 partner transcriptional co-repressor 2)
- CCDC25 (coiled-coil domain containing 25)
- CCNA2 (cyclin A2)
- CDHR1 (cadherin related family member 1)
- CDKN2AIP (CDKN2A interacting protein)
- CHD7 (chromodomain helicase DNA binding protein 7)
- CLP1 (cleavage factor polyribonucleotide kinase subunit 1)
- CORIN (corin, serine peptidase)
- DCTD (dCMP deaminase)
- DDX18 (DEAD-box helicase 18)
- DDX28 (DEAD-box helicase 28)
- DERA (deoxyribose-phosphate aldolase)
- DRAM1 (DNA damage regulated autophagy modulator 1)
- DYNC1LI1 (dynein cytoplasmic 1 light intermediate chain 1)
- DYNLT1 (dynein light chain Tctex-type 1)
- DYRK1B (dual specificity tyrosine phosphorylation regulated kinase 1B)
- ECI2 (enoyl-CoA delta isomerase 2)
- EDDM3B (epididymal protein 3B)
- EDEM3 (ER degradation enhancing alpha-mannosidase like protein 3)
- EIF2S2 (eukaryotic translation initiation factor 2 subunit beta)
- EIF4E2 (eukaryotic translation initiation factor 4E family member 2)
- ERLIN1 (ER lipid raft associated 1)
- ESR1 (estrogen receptor 1)
- EXOSC5 (exosome component 5)
- F13B (coagulation factor XIII B chain)
- FUT1 (fucosyltransferase 1 (H blood group))
- GAPDH (glyceraldehyde-3-phosphate dehydrogenase)
- HADHA (hydroxyacyl-CoA dehydrogenase trifunctional multienzyme complex subunit alpha)
- HDGFL3 (HDGF like 3)
- HNF4G (hepatocyte nuclear factor 4 gamma)
- IGHM (immunoglobulin heavy constant mu)
- IKBKE (inhibitor of nuclear factor kappa B kinase subunit epsilon)
- INVS (inversin)
- ITGB3BP (integrin subunit beta 3 binding protein)
- JPT2 (Jupiter microtubule associated homolog 2)
- KRTAP9-9 (keratin associated protein 9-9)
- LINC00588 (long independently transcribed non-coding RNA 588)
- LOXL1 (lysyl oxidase like 1)
- LSM14A (LSM14A mRNA processing body assembly factor)
- NFATC3 (nuclear factor of activated T cells 3)
- NFE2L2 (NFE2 like bZIP transcription factor 2)
- P4HA2 (prolyl 4-hydroxylase subunit alpha 2)
- P4HTM (prolyl 4-hydroxylase, transmembrane)
- PHKB (phosphorylase kinase regulatory subunit beta)
- PKP3 (plakophilin 3)
- POLD4 (DNA polymerase delta 4, accessory subunit)
- PRC1 (protein regulator of cytokinesis 1)
- PRDX1 (peroxiredoxin 1)
- PTK2B (protein tyrosine kinase 2 beta)
- RABL6 (RAB, member RAS oncogene family like 6)
- REX1BD (required for excision 1-B domain containing)
- SLC2A6 (solute carrier family 2 member 6)
- SPACA9 (sperm acrosome associated 9)
- TAF4 (TATA-box binding protein associated factor 4)
- TAFAZZIN (tafazzin, phospholipid-lysophospholipid transacylase)
- TBXA2R (thromboxane A2 receptor)
- TMEM97 (transmembrane protein 97)
- UBE2C (ubiquitin conjugating enzyme E2 C)
- UBQLN2 (ubiquilin 2)
- UBTD1 (ubiquitin domain containing 1)
- VAMP2 (vesicle associated membrane protein 2)
- VCAM1 (vascular cell adhesion molecule 1)

Down-regulated or lower (78):
COL4A3 RPS6KA1 ELF4 ETF1 ANAPC5 NAV2 AURKA FPR1 DAB2 USP22 WDR83OS OGFOD3 NRG1 PSMG1 IGFALS GGA3 SYNRG SPAG7 AARS1 TFEB WSB1 ARHGEF7 TRIM2 NUP133 PPFIBP2
ENOX1 TGFBR2 TRAPPC6A LRRC41 AKT1 DVL2 ATF1 ALG12 RAB5IF HNRNPL BRD4 INTS3 GABRP CLINT1 HNRNPH3 CTSL CAPN9 SERPINB3 IKBKE DGCR6L CLU GPR161 ACSBG1 AP2B1 ARHGAP33
LILRB3 TAS2R13 COL4A1 RUVBL1 TCTA CHRNE FBXO11 GAPDH ANKRD49 ARHGAP35 AKAP9 CDKN2D LHCGR FERMT2 CHST5 CAMLG FLJ21369 CPNE6 GAL MOG IKBKB HFE PPIA HACD3 HTR3A
CDKL3 CRK ID4

Set: CPC006 PC3 24H-ct-200783-10.0
